# Pimozide_SNU-423

Organism: Homo sapiens
Source: Harmonizome dataset Tahoe Therapeutics Tahoe 100M Perturbation Atlas
Set type: drug perturbation
Association: gene-drug perturbation associations by differential expression of gene following drug perturbation
Measurement: gene expression by RNA-seq

Pimozide perturbation in SNU-423 cell line (Tahoe Therapeutics)

Increased expression (100):
FN1, EEF1G, FTH1, NAMPT, PGK1, GAPDH, TGFBI, MYH9, COL6A3, LDHA, CD44, PDE10A, DCBLD2, FNDC3B, AKAP12, AGAP1, FLNA, GLIS3, KCNMA1, STC1, SFTPA2, SMAD3, GBE1, EEF2, TRIO,
HDAC9, PPARD, KYNU, ZMIZ1, LOXL2, CITED2, ZSWIM6, LOX, SLC38A2, IGFBP3, PHLDA1, RND3, FLNB, EPAS1, ABCA1, PAPPA, HERC4, BNIP3, THBS2, FNIP1, IQCJ-SCHIP1, NR3C1, BACE2, TNS3, ATXN1,
GRIN2A, HIF1A, EGFR, SCD, PHLDB2, ITPR3, CD68, C3, PITPNC1, RAB7A, INHBA, OSMR, ATP2B1, ZBTB38, TGM2, PLOD2, NABP1, VCL, ITGA3, ACTN1, EXT1, COL6A2, COL5A1, TFPI, PTPN12,
CLTC, ARFGEF3, NAV2, HIVEP2, MMP2, GANAB, NONO, ZHX2, CTSB, VEGFA, IL1RAP, RUNX1, NHS, ABTB3, LRRFIP1, GPC6, SRRM2, FRMPD4, GFPT2, HMGA2, MAGI2, SPTBN1, ETS1, FOXO3, FAM20C

Decreased expression (100):
VIM HSP90AB1 FTL TMSB10 SPARC PTMA IER3 EDIL3 IFIT2 HSP90B1 RPS12 RPS24 SERPINE1 ITGB1 NPM1 NAP1L1 RPS6 NUCKS1 ZNF292 YBX1 IFIT3 PABPC1 QKI RPS3 PARP14
RBPJ TXNRD1 CANX TAPBP PCBP2 ERO1A STAT1 FRMD4A LAMP2 MATR3 HSP90AA1 TPT1 KTN1 ARL6IP1 DSTN UGCG OGA TPM4 MARCKS ARF4 TAX1BP1 TOP2A RPL31 WDR45B PNRC1
HILPDA EIF2AK2 P4HA1 YWHAZ TXNIP RPS8 RYBP TSC22D2 ASPH GARS1 RPL5 RPL32 OPTN HLA-B NPEPPS TMSB4X MAP3K2 MAP4 CALD1 HNRNPH1 GOLGA4 RPS17 PSMA7 B2M RPL19
ZFP36L1 SF3B2 UBC TFG EPS8 ADAM9 PAWR POTEF RPL12 CALM2 MX1 PLIN2 HELZ SNX3 RSRC2 RPS23 IFIH1 EIF4A1 RPL21 CALM1 PTPRJ PDIA6 FAM13A RNF145 JMJD1C
